Gene list: Ad169 Ad169-Δul26 Infected Mrc5 GSE137065 1
Species: Homo sapiens
Database: Enrichr library RNAseq Automatic GEO Signatures Human
Study: GSE137065
Set type: genes differentially expressed between conditions of a GEO RNA-seq study

Up-regulated or higher (250):
RPF2, PSME4, FBXO33, MPST, DIAPH1, JMJD6, TSPAN13, CBS, MAPK8IP2, FBXO2, HAGH, UPF1, RAPH1, EPCAM, STAT5B, PPP1R1A, RRAGD, PTBP3, VARS1, PCDH1, ST13, PREB, EPB41L3, AGTPBP1, KIF1A,
KRAS, STRBP, CCNA1, RAP1GAP2, ALPK3, SLC29A2, CERK, CASZ1, MCOLN3, RCAN2, WASL, DNAJB1, DHX16, SLC22A23, ADCK2, QARS, TTC9, RELL2, B3GNT5, XPO7, HSPA4L, SPTBN2, TESK1, SNX4, HPSE,
PIK3CB, HES6, MYO1D, PREX1, PIK3C2A, PLS1, SPINT1, FNBP1L, LPL, LRRN1, SEMA4D, APEH, ALDH4A1, MMP15, CGN, RBP7, MLEC, CD24, GNAO1, ECEL1, DDX3Y, FEM1A, GAN, HSPD1, PIK3CD,
SAT2, HABP4, L1CAM, ILDR2, FDFT1, KIAA0040, AASS, IDH2, MAGI3, KLHL24, SERP1, ARHGAP32, MFAP3L, MT-CO3, RELT, SLC25A4, TP53INP2, YPEL5, ITPK1, UNC13B, TPD52L1, NR4A1, RFLNB, PLEKHG6, LMBR1L,
NANS, RAB6B, SEPTIN5, PLAAT3, PTP4A3, CRACD, CELSR2, FHDC1, LSR, ELOVL7, SORT1, PGBD5, S1PR1, ASPNAT, LLGL2, KCND3, FBXO10, KBTBD11, ARG2, SHTN1, MT-CO2, NDUFB6, STX3, FBXO25, MAP3K9,
RIMKLA, SLC9A6, STAC, DOCK9, SPTB, YOD1, CMTM4, DGCR2, BDH1, CERS6, PKN3, MAMLD1, SAPCD2, ORMDL2, NT5DC2, SLC25A39, KCTD2, MOAP1, FKBP4, ATP6V0B, BCORL1, RAB11FIP4, SLC37A1, HOMER2, LARGE2,
SLC31A1, SEPTIN3, PROX1, TCP1, ABCA3, GOLGA8A, CACYBP, ARNT2, DAZAP1, DNAJC6, HSPE1, DAPK1, MTURN, MRAS, SPINDOC, KLF15, CERT1, SBK1, ADGRL1, SLC39A8, LMX1B, ADGRL2, RNF157, CBX7, TSLIG3A,
AVEN, SYNE2, MIEF1, USP7, TRIM36, STIP1, JAG2, BICDL1, ZDHHC3, RNF145, CORO1B, CCT3, OSBP, SORBS1, RPAIN, ADCY1, SNRNP25, RMC1, MT-ATP6, RAP1GAP, GIPC3, CCDC69, RAB3IP, KIF21A, PRKAA2,
HTRA2, MTATP6P1, NBEAL2, PRDX2, STXBP2, ENO2, MACO1, HECTD3, UAP1L1, GOT1, BOC, NCAM1, RPS6KA1, SYPL2, HID1, BAMBI, PGM2L1, PRUNE2, AHSA1, GAK, FASTKD1, CCDC149, UQCRC2, ACSL1, GCAT,
CD55, DCAF11, CHD7, DUSP4, MEIOC, EMILIN2, MAP1LC3A, EFNB3, MYO5B, TENT5C, GPX3, HSPH1, SFMBT1, VPS53, ARFGEF3, TMEM108, SATB1, PDXDC1, AFDN, FN3K, AKAP12, PALM3, HSPA8, PC, STEEP1

Down-regulated or lower (250):
ABCA1, ABCC4, ACTG2, ADAR, ADD3, ADGRA2, ALPK2, ANGPTL2, AOX1, APP, ATP8B1, AXL, B2M, B4GALT1, BCL9L, BDKRB1, BDKRB2, C1QTNF1, C1R, C3, CADM1, CAV1, CCBE1, CCDC9B, CCN1,
CCN2, CCND1, CD151, CD248, CD44, CD68, CD81, CD82, CDCP1, CDKN1A, CEMIP, CFH, CHMP5, CKAP4, CLMP, CLSTN1, CLU, CNOT12, COL1A1, COL4A1, COL6A3, COL8A1, CPA4, CREB3L1, CRIM1,
CSF1, CTSC, DAB2, DCBLD2, DCN, DDR1, DNMBP, DPP4, DRAM1, DTX3L, DUSP10, ECE1, EFEMP2, EIF2AK2, ELL2, EMP3, ENG, EPAS1, EXT1, F2R, F3, FAT1, FBLN5, FEZ2, FGFR1,
FHL2, FLNA, FOXF1, FRMD6, FRMD8, FST, FSTL1, GAS6, GDF15, GLI2, GPX1, GRK5, HEG1, HELZ2, HERC6, HFE, HLA-A, HLA-B, HLA-C, HLA-E, HSPB6, IER3, IFI16, IFI27, IFI30,
IFI6, IFIH1, IFIT1, IFIT2, IFIT3, IFITM1, IFITM2, IFITM3, IGFBP3, IGFBP4, IGFBP6, IL4R, IRF2BPL, IRF9, ISG15, ISG20, ITGA2, ITGA3, KANK2, KCNMA1, LAMA4, LAMB1, LAMC1, LAP3, LAPTM4A,
LGALS3, LGALS3BP, LIF, LIMA1, LMNA, LOXL1, LRRC17, LTBP1, LTBP2, LY6E, MCFD2, MDK, MEST, MFAP4, MICAL2, MIDN, MMP2, MT2A, MX1, MYH9, MYLK, NAV1, NECTIN2, NIBAN2, NID1,
NIPAL3, NNMT, NRP1, NT5E, OAF, OAS3, PARP9, PDLIM7, PHLDA1, PLAU, PLEC, PLEKHA4, PLSCR1, PPP1R3C, PROCR, PRSS23, PSG5, PTN, PTPRK, QSOX1, RBCK1, RECK, RHBDF1, RIGI, RIN1,
RND3, SAMHD1, SDC3, SECTM1, SELENON, SERPINE1, SFRP1, SH2B3, SH3BP4, SH3KBP1, SHFL, SLC12A7, SLC15A3, SLC16A6, SLC3A2, SLC9A1, SMAD3, SNPH, SOD2, SP100, SPATS2L, SPOCD1, SQSTM1, SREBF1, SSH1,
STAT1, STEAP3, STOM, SUMF2, SVEP1, SVIL, SYNPO, TAP1, TAP2, TBC1D5, TCF21, TERT, TGFBI, TGFBR2, TGM2, THBS1, THY1, TIMP2, TIMP3, TM4SF1, TMEM109, TMEM119, TMEM158, TMEM43, TNFRSF11B,
TNS2, TNS3, TNXB, TPP1, TRANK1, TRIM14, TRIM21, TRIM25, TSPAN3, TSPAN4, TXNIP, UBE2L6, UBE2Z, USP18, VASN, VCL, VIM, WARS1, WFDC1, WNT5A, ZBTB38, ZC3HAV1, ZCCHC24, ZFP36L1, ZNFX1
